Organism: Homo sapiens
Source: Harmonizome dataset NIBR DRUG-seq U2OS MoA Box Gene Expression Profiles
Set type: drug perturbation
Association: gene-drug perturbation associations by differential expression of gene following drug perturbation
Measurement: gene expression by RNA-seq

Increased expression (48):
RPS21, BUD31, CCT7, RPS29, COX6B1, RPL37A, RPL41, RPL38, UBB, RPLP1, UQCR10, RPLP2, RPL37, RPS15, C19orf33, TMSB10, RPL35A, NDUFA9, MRPL14, ATP5F1E, RPS27, RPL39, HDGF, SNRPB, NDUFA3,
RPL35, POLR2L, NDUFA2, SGCD, TMEM258, ATP5MF, COX8A, TMEM256, ATOX1, ROMO1, TPM2, LAMTOR4, UBA52, RPS3, C12orf57, SEM1, UQCR11, NDUFB7, RPL18, TIMM17B, FASTKD4, FOXP1, FAU

Decreased expression (1):
ELMO2

Gene set: AC-22-PZ30_0.01uM
Dose=0.01uM, Eed226, PRC2/EED targeting EED (Novartis, 123132228)
Link: https://pubchem.ncbi.nlm.nih.gov/compound/123132228
